Organism: Homo sapiens
Source: Harmonizome dataset Tahoe Therapeutics Tahoe 100M Perturbation Atlas
Set type: drug perturbation
Association: gene-drug perturbation associations by differential expression of gene following drug perturbation
Measurement: gene expression by RNA-seq

Increased expression (100):
TMSB4X, HNRNPA2B1, NONO, MYH9, PABPC1, RPL3, IMMP2L, EEF2, DST, SRRM2, SFTPA2, HNRNPU, EEF1A1, NTM, HNRNPA1, CCN2, LOC112694756, RPL37, TRIO, FUS, RPL11, ACTG1, SUPT5H, RFPL4B, HDAC9,
NOLC1, KPNB1, DLX2, HNRNPA3, H1-2, HNRNPL, KMT2C, CALR, MACF1, RPS16, COL1A2, LAMC1, HNRNPD, PPP3CA, PGK1, CAPRIN1, SF3B1, B2M, NACA, DDX5, RAD21, HSPA9, EIF4H, SMYD3, CPNE1,
ITGAV, PSMA6, PRRC2A, CNBP, ANXA1, CHD7, UBA2, PRPF8, RALY, SCRN1, MB21D2, MAP1LC3B, RLIM, CDH10, PHF21A, CAP1, BNIP3, YWHAZ, YWHAE, NUP98, GRB2, TMSB10, SF1, RSRC2, SRP14,
PAK4, SLC5A3, SUN1, ANKRD17, MAPRE1, HMGN1, RPL35A, RAD23B, HNRNPUL1, TENM3, KCNQ5, TRIP12, PARD3B, APP, TFRC, IGF1R, BRD4, SAMD4A, TM7SF3, MTHFD2, DHX15, HNRNPH1, MORF4L2, PRKDC, FIGN

Decreased expression (100):
- GAPDH (glyceraldehyde-3-phosphate dehydrogenase)
- HSP90B1 (heat shock protein 90 beta family member 1)
- TSC22D2 (TSC22 domain family member 2)
- MED13L (mediator complex subunit 13L)
- CDH6 (cadherin 6)
- COL11A1 (collagen type XI alpha 1 chain)
- NIPBL (NIPBL cohesin loading factor)
- GPC3 (glypican 3)
- HSPA5 (heat shock protein family A (Hsp70) member 5)
- VIM (vimentin)
- HMGB1 (high mobility group box 1)
- RDX (radixin)
- BMPR1A (bone morphogenetic protein receptor type 1A)
- HSP90AA1 (heat shock protein 90 alpha family class A member 1)
- VPS13B (vacuolar protein sorting 13 homolog B)
- RALGAPA1 (Ral GTPase activating protein catalytic subunit alpha 1)
- ARL6IP1 (ARL6 interacting reticulophagy regulator 1)
- RAPGEF2 (Rap guanine nucleotide exchange factor 2)
- RBM25 (RNA binding motif protein 25)
- ERBB4 (erb-b2 receptor tyrosine kinase 4)
- CADM2 (cell adhesion molecule 2)
- RAD51B (RAD51 paralog B)
- TOP2A (DNA topoisomerase II alpha)
- BRWD1 (bromodomain and WD repeat domain containing 1)
- TAF1D (TATA-box binding protein associated factor, RNA polymerase I subunit D)
- PHIP (PHIP subunit of CUL4-Ring ligase complex)
- UBC (ubiquitin C)
- RPS27A (ribosomal protein S27a)
- PGAP1 (post-GPI attachment to proteins inositol deacylase 1)
- RBMS3 (RNA binding motif single stranded interacting protein 3)
- BACH2 (BACH transcriptional regulator 2)
- NUCKS1 (nuclear casein kinase and cyclin dependent kinase substrate 1)
- ADGRV1 (adhesion G protein-coupled receptor V1)
- ADGRL2 (adhesion G protein-coupled receptor L2)
- STRN3 (striatin 3)
- CAMKMT (calmodulin-lysine N-methyltransferase)
- PTGES3 (prostaglandin E synthase 3)
- RFX7 (regulatory factor X7)
- PRELID2 (PRELI domain containing 2)
- DYRK1A (dual specificity tyrosine phosphorylation regulated kinase 1A)
- NAP1L1 (nucleosome assembly protein 1 like 1)
- STAU1 (staufen double-stranded RNA binding protein 1)
- ATRX (ATRX chromatin remodeler)
- CSE1L (chromosome segregation 1 like)
- GPCPD1 (glycerophosphocholine phosphodiesterase 1)
- CTNNA2 (catenin alpha 2)
- ARID2 (AT-rich interaction domain 2)
- RBM39 (RNA binding motif protein 39)
- TFG (trafficking from ER to golgi regulator)
- DPYD (dihydropyrimidine dehydrogenase)
- MARCKS (myristoylated alanine rich protein kinase C substrate)
- SRP54 (signal recognition particle 54)
- CTNNA1 (catenin alpha 1)
- EMP1 (epithelial membrane protein 1)
- FSCN1 (fascin actin-bundling protein 1)
- BTG3 (BTG anti-proliferation factor 3)
- PRRC2C (proline rich coiled-coil 2C)
- XPO1 (exportin 1)
- GNAQ (G protein subunit alpha q)
- PRPF40A (pre-mRNA processing factor 40A)
- CKAP2 (cytoskeleton associated protein 2)
- DLG1 (discs large MAGUK scaffold protein 1)
- GLS2 (glutaminase 2)
- TBL1X (transducin beta like 1 X-linked)
- GNAS (GNAS complex locus)
- PRTG (protogenin)
- RTN4 (reticulon 4)
- PCDH9 (protocadherin 9)
- HP1BP3 (heterochromatin protein 1 binding protein 3)
- AP3B1 (adaptor related protein complex 3 subunit beta 1)
- ARID4B (AT-rich interaction domain 4B)
- MAP4 (microtubule associated protein 4)
- IQGAP1 (IQ motif containing GTPase activating protein 1)
- ANK2 (ankyrin 2)
- THOC2 (THO complex subunit 2)
- ZNF148 (zinc finger protein 148)
- COL3A1 (collagen type III alpha 1 chain)
- TOR1AIP2 (torsin 1A interacting protein 2)
- DKC1 (dyskerin pseudouridine synthase 1)
- AKAP13 (A-kinase anchoring protein 13)
- RAB3GAP1 (RAB3 GTPase activating protein catalytic subunit 1)
- HMGA2 (high mobility group AT-hook 2)
- RPL5 (ribosomal protein L5)
- DDAH1 (dimethylarginine dimethylaminohydrolase 1)
- RBM20 (RNA binding motif protein 20)
- GSK3B (glycogen synthase kinase 3 beta)
- ABCA1 (ATP binding cassette subfamily A member 1)
- TNPO3 (transportin 3)
- KDM5B (lysine demethylase 5B)
- RICTOR (RPTOR independent companion of MTOR complex 2)
- SLC38A2 (solute carrier family 38 member 2)
- POTEF (POTE ankyrin domain family member F)
- POGZ (pogo transposable element derived with ZNF domain)
- UBN2 (ubinuclein 2)
- DYNC1LI2 (dynein cytoplasmic 1 light intermediate chain 2)
- KCTD16 (potassium channel tetramerization domain containing 16)
- GOLGA4 (golgin A4)
- UBE2K (ubiquitin conjugating enzyme E2 K)
- SLIT2 (slit guidance ligand 2)
- BLTP1 (bridge-like lipid transfer protein family member 1)

Set: Fumaric acid_NCI-H661
Fumaric acid perturbation in NCI-H661 cell line (Tahoe Therapeutics)
